Gene list: BRD-A29426959_-666_MCF7_6.0_h_10.0_um
Species: Homo sapiens
Database: Harmonizome dataset LINCS L1000 CMAP Signatures of Differentially Expressed Genes for Small Molecules
Set type: small molecule perturbation
Association: gene-small molecule associations by differential expression of gene following small molecule perturbation
Measurement: gene expression by L1000 assay

Increased expression (5):
- AHNAK2 (AHNAK nucleoprotein 2)
- 1060P11.3
- SLC38A1 (solute carrier family 38 member 1)
- IGKV4-1 (immunoglobulin kappa variable 4-1)
- ALDH2 (aldehyde dehydrogenase 2 family member)

Decreased expression (4):
CCND1, MYB, SFRP4, SORD
